SGO2
Homo sapiens, Harmonizome dataset CM4AI KOLF21J CRISPRi Gene Perturbation Atlas

shugoshin 2 (NCBI Entrez Gene Database, 151246)

Set type: gene perturbation
Association: gene-gene perturbation associations by differential expression of gene A following perturbation of gene B
Measurement: gene expression by RNA-seq

Increased expression (221):
NR1I2, ADAMTSL2, CISH, RIN1, SLC12A5, BTNL9, TMEM176A, C11orf86, MCHR1, PTCRA, S100A14, MAOB, ENPP6, TEX12, KCNJ9, C1orf146, CDNF, FPR3, LRRC8C-DT, VSIG1, ARL11, ADGRB1, PSMB7, BTN1A1, CTRC,
MPEG1, SPDYE6, TAS2R31, SLC22A16, MAMSTR, GJA5, HRH4, COL20A1, SPSB3, NPAP1, SPINK4, CEP295NL, MUC1, NRROS, LRRC10B, SLC28A2, OC90, SLC2A2, NCCRP1, CRYGS, SPHK1, SLC9C2, DCAF4L1, ADAD2, MRPL53,
ZBTB42, PROB1, LONRF3, GJB5, BMP8B, GFAP, GDNF, HBEGF, ACTL10, CSNK2A2IP, DDC, GBP5, GBP3, CLDN14, HTRA4, SEMA4F, SRGN, SLC2A6, ANO3, IRAG2, ARSL, LOC114841035, LY6S, SMIM47, GLYATL1B,
DEFB131B, H2BC3, CCDC163, ATP5MC2, NSG2, CMKLR1, LTK, SOAT2, CBLN1, ZSWIM2, CCR6, CHRD, LCAT, CCDC13, PCDHB10, GGT6, PCDHA7, CATSPERD, SCRT2, PXDC1, NOXA1, FAM131C, OR10K1, GLIPR1L2, CCR9,
EXOC3L1, MYOT, CREB3L3, CAPN14, TMEM150B, EFCAB3, GPR12, TNR, KLHL6, FAM50B, DPRX, GOLGA6B, CD53, HSD17B1, NOG, MRGPRE, ARHGAP20, KRT17, CPM, DES, C17orf107, APOB, PCDHGB1, TMEM132E, GNA15,
KCNK3, FOXE3, LMOD2, RBBP8NL, GPR150, GJB6, LAMB4, PPP1R27, CLEC18A, PLA2G5, ZNF831, VMO1, UBXN10, TMEM31, SYNGR4, LYL1, TEKT1, RGCC, P2RX1, KLK6, KLK4, ASTL, LY96, CD200R1, EIF4E1B,
VWC2L, GRAPL, GRAP2, MAPK8IP2, MUC21, ASAH2, APOL1, APOL5, APOL6, TGM6, PPP1R3G, SLC22A9, SMCO2, MMRN1, PRG2, VPREB3, ZBBX, SEZ6L, LANCL3, POTEI, DAND5, AMER3, CAMK1G, ANKRD33, ECM1,
ITLN2, ACKR3, TMIGD2, SHOX, AGO2, MIPOL1, ACTG2, SAP18, DCLRE1A, FAM194C, SMIM24, CNOT1, SLC27A5, TOX2, TCEAL1, HMGCLL1, GPR161, TST, GABRA2, PIK3C2G, TAFA3, CCDC194, PEX12, ITIH6, METTL16,
ZNF418, SELENOK, CBX3, B4GALT3, FGF16, MLYCD, KLHL5, SEPHS2, FHIP2B, MARCHF1, PDE4A, CLDN7, ZNF90, CRELD2, HACD2, AKR1B1, MCM8, ERICH1, FYCO1, MCMBP, TRIM33

Decreased expression (89):
KCNE5, POU2F3, SV2C, PLP2, CRIP1, STARD3, CSF1, NUDT9, ZNF154, DNAAF3, XKRX, METTL24, TOR4A, GLRA3, SLC26A6, SLX4, AKR1C3, WNT3A, TBX19, TGFBR3, OR10A2, SYCP3, CYP3A7, RPH3AL, C9orf153,
RAB36, PLXND1, CFAP141, SSC5D, SPMIP3, GLRB, KIFC2, INSYN2B, PNMA8C, TMEM255A, MZB1, GTF2A1L, TMEM61, JAKMIP3, ENKUR, ARMC5, MST1, SGO2, DGCR6, DPP7, DUSP1, ZBTB32, CAPN6, OTULIN, RRAGD,
NDUFAF8, CPLX2, TUBB4A, ARHGAP45, ASGR1, UBE2V2, ERICH5, H2BC7, ZCCHC9, ANXA6, ODAD3, AP3B2, SEC24A, HASPIN, EFHC2, MGLL, DSTYK, CFAP210, LRRIQ1, ICE2, TXNIP, ZNF25, GOT1, CALCRL, SEC14L2,
GPR160, NT5E, GEMIN7, PPARA, SAMD4A, NPC1, SPATA6L, VPS45, GNG5, BCORL1, THRB, CLDN12, POU5F1B, PALM
